Organism: Homo sapiens
Source: Harmonizome dataset Carcinogenome Chemical Perturbation Carcinogenicity Signatures
Set type: small molecule perturbation
Association: gene-small molecule perturbation associations by differential expression of gene following small molecule perturbation
Measurement: gene expression by L1000 assay

Increased expression (47):
- NUDT9 (nudix hydrolase 9)
- C2CD2 (C2 calcium dependent domain containing 2)
- STAP2 (signal transducing adaptor family member 2)
- INPP4B (inositol polyphosphate-4-phosphatase type II B)
- PMM2 (phosphomannomutase 2)
- AMDHD2 (amidohydrolase domain containing 2)
- RRS1 (regulator of ribosome synthesis 1)
- GPATCH8 (G-patch domain containing 8)
- CCP110 (centriolar coiled-coil protein 110)
- PRR15L (proline rich 15 like)
- ZNF589 (zinc finger protein 589)
- MAGEA1 (MAGE family member A1)
- FTSJ3 (FtsJ RNA 2'-O-methyltransferase 3)
- MYLK (myosin light chain kinase)
- MAGEA12 (MAGE family member A12)
- VGLL4 (vestigial like family member 4)
- CLPX (caseinolytic mitochondrial matrix peptidase chaperone subunit X)
- MNS1 (meiosis specific nuclear structural 1)
- HERC6 (HECT and RLD domain containing E3 ubiquitin protein ligase family member 6)
- AAAS (aladin WD repeat nucleoporin)
- PACSIN3 (protein kinase C and casein kinase substrate in neurons 3)
- MKNK1 (MAPK interacting serine/threonine kinase 1)
- MAPKAPK2 (MAPK activated protein kinase 2)
- SSBP2 (single stranded DNA binding protein 2)
- GNL2 (G protein nucleolar 2)
- CSAG2 (CSAG family member 2)
- KIF20A (kinesin family member 20A)
- EIF2B4 (eukaryotic translation initiation factor 2B subunit delta)
- ADRB2 (adrenoceptor beta 2)
- UBR7 (ubiquitin protein ligase E3 component n-recognin 7)
- ATP5F1B (ATP synthase F1 subunit beta)
- LPAR2 (lysophosphatidic acid receptor 2)
- LOC100533997 (MAGEA10-MAGEA5 readthrough)
- CHMP6 (charged multivesicular body protein 6)
- FAM168B (family with sequence similarity 168 member B)
- CST1 (cystatin SN)
- CHN1 (chimerin 1)
- ELAC2 (elaC ribonuclease Z 2)
- ANO1 (anoctamin 1)
- EFHC1 (EF-hand domain containing 1)
- AGBL2 (AGBL carboxypeptidase 2)
- GLIPR1 (GLI pathogenesis related 1)
- ORMDL2 (ORMDL sphingolipid biosynthesis regulator 2)
- ACAD10 (acyl-CoA dehydrogenase family member 10)
- NGLY1 (N-glycanase 1)
- MAGEA8 (MAGE family member A8)
- EPS15 (epidermal growth factor receptor pathway substrate 15)

Decreased expression (35):
- PCNA (proliferating cell nuclear antigen)
- DNAJA3 (DnaJ heat shock protein family (Hsp40) member A3)
- MAPK13 (mitogen-activated protein kinase 13)
- LSM5 (LSM5 homolog, U6 small nuclear RNA and mRNA degradation associated)
- CCNB2 (cyclin B2)
- NRIP1 (nuclear receptor interacting protein 1)
- DNAJC15 (DnaJ heat shock protein family (Hsp40) member C15)
- MRPS2 (mitochondrial ribosomal protein S2)
- ITGAE (integrin subunit alpha E)
- SLC35F2 (solute carrier family 35 member F2)
- SUPV3L1 (Suv3 like RNA helicase)
- HERPUD1 (homocysteine inducible ER protein with ubiquitin like domain 1)
- VAT1 (vesicle amine transport 1)
- PPP2R3C (protein phosphatase 2 regulatory subunit B''gamma)
- PRPF4 (pre-mRNA splicing tri-snRNP complex factor PRPF4)
- TSPAN4 (tetraspanin 4)
- NXT1 (nuclear transport factor 2 like export factor 1)
- ZNF586 (zinc finger protein 586)
- TRIB3 (tribbles pseudokinase 3)
- PAM16 (presequence translocase associated motor 16)
- SNX11 (sorting nexin 11)
- CD320 (CD320 molecule)
- UQCR11 (ubiquinol-cytochrome c reductase, complex III subunit XI)
- SNRPG (small nuclear ribonucleoprotein polypeptide G)
- RPIA (ribose 5-phosphate isomerase A)
- NDUFB6 (NADH:ubiquinone oxidoreductase subunit B6)
- SNRPF (small nuclear ribonucleoprotein polypeptide F)
- COX7B (cytochrome c oxidase subunit 7B)
- HSPA14 (heat shock protein family A (Hsp70) member 14)
- LOC107986346 (mitochondrial import receptor subunit TOM7 homolog)
- TOMM6 (translocase of outer mitochondrial membrane 6)
- RPL36 (ribosomal protein L36)
- CD48 (CD48 molecule)
- ATP5ME (ATP synthase membrane subunit e)
- SLC7A5 (solute carrier family 7 member 5)

Gene list: CRCGN014_HEPG2_3H:P17
tolbutamide 39.8 um perturbation at 3 h in HEPG2 (Carcinogenome)
